Set: Orlistat
Species: Homo sapiens
Database: Enrichr library LINCS L1000 Chem Pert Consensus Sigs
Set type: genes differentially expressed after treatment with a drug or compound
Resource: https://maayanlab.cloud/sigcom-lincs/#/Download

Up-regulated or higher (246):
AACS, ACACA, ACAT2, ACLY, ACOT7, ACSL1, ACSL3, AK4, AKR1B10, AKR7A2, ALCAM, ALDH3A1, ALDH3B2, ALDH4A1, ALDH6A1, ALDOC, AMPD3, ANXA3, AREG, ARHGAP26, ARHGAP29, ATP2B1, ATP6AP1, BHLHE40, C2CD2,
C7, CALML3, CANX, CARMIL1, CAV2, CCL20, CCNA1, CDC42EP4, CEMIP, CETN2, CLCA2, CLDN1, CNIH3, CNN3, COL18A1, COXFA4L2, CRCT1, CRNN, CRYBG1, CST1, CST4, CXCL1, CXCL2, CXCL3, CXCL5,
CXCL8, CYB5B, CYP1B1, CYP51A1, DACH1, DAXX, DBI, DCBLD2, DCXR, DDIT4, DHCR24, DHCR7, DIRAS3, DLK1, DNMBP, DPYSL3, DUSP5, E2F2, EBP, ECM1, ELOVL5, ELOVL6, EPHX1, EREG, ERG28,
F3, FABP4, FADS1, FADS2, FAIM2, FASN, FBN2, FBXO11, FDFT1, FDPS, FGFBP1, FGFR4, FKBP5, G0S2, G6PD, GALNT6, GALNT7, GATM, GLUL, GM2A, GNAI1, GNE, GPX2, GPX4, HAT1,
HMGCR, HMGCS1, HNRNPA3, HSD11B1, HSD17B7, HSPA2, IDH1, IDI1, IFITM1, IFITM2, IGF2BP3, IGFBP2, IL1RN, INSIG1, IRS2, ITGA6, JADE3, JARID2, KDM3A, KLK10, KLK11, KRT13, KYAT3, LDLR, LHFPL6,
LIPA, LIPG, LPIN1, LRRC17, LSS, MAGED2, MARCKS, MBOAT7, ME1, MEIS1, MEIS2, METRN, MGLL, MID1IP1, MKNK2, MSLN, MSMO1, MUC5AC, MUC5B, MVD, MVK, MYBPC1, MYH2, NEBL, NEFM,
NFE2L3, NMI, NR2F1, NSDHL, PAN2, PANK3, PAPSS2, PCYT2, PDZK1IP1, PENK, PGD, PHLDA1, PHLDA2, PLA1A, PLIN3, PNPLA3, POLR2I, PPDPF, PPM1H, PRR4, PSPH, PTX3, QPRT, RAB5B, RAP2A,
RDH11, RHCG, RNF128, RNF167, RNF43, ROBO1, S100A2, SC5D, SCD, SCML1, SEMA3A, SERPINA1, SERPINB2, SERPINB4, SFRP4, SIRT3, SLC12A2, SLC29A2, SLC2A6, SLC35G2, SLC67A1, SLC7A1, SLC7A11, SLURP1, SMAD3,
SOX9, SPP1, SPRR1A, SPRR2B, SPRR3, SQLE, SQSTM1, SRD5A1, SREBF2, STAR, STATH, STXBP2, TACSTD2, TAPBP, TBC1D17, TCAP, TCN1, TECR, TFF1, TFF3, TGFBR2, TGM1, THBS4, TIMP1, TKT,
TM4SF1, TM7SF2, TMEM41B, TMEM97, TMPRSS11E, TNFAIP3, TNIP1, TNNC1, TNNT1, TRIB3, TRIM16, TSPAN5, TSPAN8, TTN, VCAM1, WIPI1, WNT5A, WT1, ZBTB18, ZFP36L1, ZNF185

Down-regulated or lower (246):
GIMAP4, MKKS, MT1G, FAM13A, NAT1, ESF1, EZH2, MS4A4A, AMIGO2, LOX, ZIC1, GNAS, PHYH, RBM34, SCD5, PCLAF, CD177, PSD3, TMEM230, PRKD3, TENT5C, PSMA4, CD53, SAMSN1, MT1E,
BTG3, DGKA, SNX10, RCAN2, SCGB2A1, POU2AF1, SCGB1D2, TMSB15A, GZMA, SSBP2, TNFRSF17, CCR2, IRF4, CBS, TMEM126B, MT1X, NELL2, DDRGK1, PROM1, ESR1, PCNA, ASRGL1, CLEC2B, IL6R, ATP5MG,
ADA, ACAA2, PDHX, MLLT3, ITPA, ZNF586, SERPINI1, MXRA5, CASP10, NDUFB2, GLIPR1, CPM, MRPS2, CYP1A2, RIMS3, DLC1, TSPYL4, CD96, KANK1, MT1F, STK26, EPCAM, CCL8, SDC2, PLS1,
ANP32A, NME1, PMP22, POSTN, CXCL9, NAP1L3, CPT1A, PON3, CD2, UGT2B15, GPR171, MZB1, ID1, HAPLN1, PDCD10, ANKRD36, CXCL10, PDGFRA, ANPEP, TYMS, GZMK, PLOD2, RBM4, LIMCH1, FOLR1,
BMP4, TFAM, ATP1B3, ITM2C, MAGEA4, MT1M, RETREG1, KLRB1, DNTTIP2, NFATC4, RHOH, CD69, ADGRL3, IGSF3, CD38, MAGEA1, CYTIP, PXDC1, GNG10, KCNS3, PLPPR4, TXNDC9, VTCN1, ABITRAM, TGFBI,
LSM1, ZG16, TRPS1, TSPAN13, GIMAP6, CRHBP, TASOR2, GUCA2A, EAPP, IKZF1, MAGEA3, RCAN1, ADAMDEC1, SLC39A14, ZNF415, TCF4, MYBL1, MAGEA6, RWDD1, PSMA6, DNMT3A, MRPS16, GUCY1A1, LMO3, DDX17,
MS4A6A, LAPTM4B, HPGDS, ID3, S100A8, EPHA3, CELF2, ADCY1, MFAP5, CSAD, MRTFB, SMYD2, CP, DPP4, SLC7A5, GZMB, SLC29A1, CIAPIN1, PEX11A, HCLS1, SERPINF1, UGT2B17, BCAS2, DCT, ARHGDIB,
COL3A1, STAT4, KRT7, PRDX4, KLF10, PLPP1, TCTA, SOX10, CCDC86, P2RY14, IDH3B, CYP26B1, CEP70, MAGEA12, EVI2A, RAB25, SPON1, DDX47, CD300A, ECM2, CD48, ZNF232, MAMLD1, PPP1R14B, CXCL14,
SNRPB, DEPTOR, FCGBP, ITK, CPQ, IDO1, SLC26A2, LXN, HLA-C, CLC, LRRC15, GREM2, WSB1, MT1H, REXO2, BACH2, BTBD3, ABCG1, GBP2, CXADR, PFDN4, CHORDC1, HLF, RRS1, BCHE,
GBP1, CHERP, ITGA8, SLC20A1, TIMM8B, HLA-F, HSD17B2, PRAME, LEF1, CCR5, JCHAIN, TSPAN12, NOP56, MGP, NSFL1C, AKR1C3, TPD52L1, ADAMTS5, SMAD7, TRAPPC3, CYFIP2
